Organism: Homo sapiens
Source: Enrichr library LINCS L1000 Chem Pert
Set type: genes differentially expressed after treatment with a drug or compound
Resource: https://clue.io/

Up-regulated or higher (89):
H2BC5, PLCB1, ABAT, SGCE, ATP9A, GM2A, CAST, MTSS1, PHYH, CA12, PAM, IFI44L, ZNF91, TUSC3, CDH1, IFIT1, SEL1L3, S100P, KCNJ15, CD163, H2AC6, TPBG, IFITM2, TTC39A, NUPR1,
SCNN1A, SELENBP1, SERPINF1, ASNS, LCN2, HMOX1, CD14, ASS1, GPER1, AKR1C2, DEFB1, PIK3R3, ANXA4, ZIC1, EPHX1, TPP1, FAP, IFITM1, AGTR1, TRPS1, SULT1C2, GLUL, HERC6, CXCL14, MX1,
ALDH1A1, MUC16, LGALS3, SAT1, CD44, VCAN, FTH1, KLHL9, CTSB, PTPRC, CAPN1, HMGCS1, NOTCH1, TSC22D3, GPNMB, P2RX4, F13A1, CTSA, PDZK1, AKR1C1, SERPINA1, DPP4, SLC4A4, CPD, HSPA1A,
LTBP1, DAB2, CFB, MUC1, SPP1, TSPAN1, PGGHG, FXYD2, LOC100505650, LTBP3, NEAT1, TAPBP, ANPEP, MXRA5

Down-regulated or lower (72):
ACTN1, ASF1B, ATAD2, BUB1, CAV2, CCNA2, CCND1, CCNE2, CCP110, CDC25A, CDC45, CDC6, CDK1, CENPU, CTPS1, DHFR, DPYSL2, DTL, DUSP4, DUSP5, DUSP6, EXO1, EZH2, FANCI, FEN1,
FOSL1, GAL, GINS1, GPRC5A, H2AX, HJURP, HOPX, IER3, IGFBP3, IL13RA2, MAD2L1, MAFF, MCM10, MCM2, MCM3, MCM5, MELK, MKI67, MYBL1, MYBL2, MYC, NFE2L3, NT5E, NUSAP1, PHLDA2,
PIP, RACGAP1, RAD51, RFC2, RFC3, RFC5, RRM2, RRP1B, SAP30, SIK1, SLC43A3, SPRY2, SUV39H1, TFAP2B, TIMELESS, TRIP13, TUBA4A, TUBB4B, UBE2S, VRK1, WEE1, ZWINT

Set: LJP006 HCC515 24H-afatinib-1.11
